NR2E1 (DataSet_01_306)
Homo sapiens, KnockTF

Method: differential expression after knockdown or knockout of a transcription factor or cofactor; direction is not given

Most changed genes, in the source's order (499):
AGT, C2CD4A, SCG3, KCNB1, DISP2, MSMP, BSN, LCTL, GCHFR, TMEFF1, BLNK, P4HA2, DLGAP5, EMP1, SGO2, MCM10, FAM3C, UBE2E2, FAM111B, KIF14, MELK, CXCL10, ATPAF1, PIPOX, HOPX,
ANK1, CENPF, SYCP2, DTL, TMEM121B, BUB1B, BUB1, CEP19, CCN2, CPE, TP53I3, NDC80, MAP2K1, ACSL3, TNC, GINS2, PBK, PCLAF, RRM2, HIGD1A, SERPINI1, ELOVL6, NECTIN4, ERCC6L, CDC6,
F11R, CENPM, RAD51AP1, APOBEC3B, RIDA, POC1B, SEMA5A, PROS1, MNS1, DSN1, MMP9, FCGR2B, MKI67, NUF2, RHOQ, ABRACL, FLJ16779, KCNF1, PTX3, TOP2A, CEP55, NYNRIN, MYBL1, BLM, YWHAZ,
ADAMTS3, CDCA7L, IDI1, BRCA2, CBX3, TTK, SDC1, SERPINA3, KIF2C, EBPL, UBE2C, CKAP2L, NETO2, SCN3B, NID2, CENPU, CCDC167, SCG2, PSAT1, ROBO2, ANLN, CENPK, LHFPL3, CIP2A, PLCL2,
PROCR, UXS1, TBC1D5, CYTL1, DSCAML1, TREM2, PRIM1, TRIP13, GAP43, HMGCS1, NPR3, PCP4, TPX2, KIF23, OIP5, PLLP, DEPDC1, MAPK8IP2, QKI, RPN1, CENPA, EML6, CHGB, PHLDA2, ESCO2,
DNAI3, ACAT2, PDCD4, TMT1A, MTFR2, MASTL, CCNB2, RPE65, ADGRL3, VCAM1, GSE1, MN1, NUSAP1, COL15A1, LIN7B, RBBP8, PLEKHA3, FZD6, CSRP2, CDC45, TIMM17A, SCARNA14, ZNF204P, B3GALNT1, S100A10,
L3HYPDH, EXO1, PIMREG, ANKRD6, POLE2, KIF18A, CA11, DESI1, ORC6, LRRCC1, IGDCC4, FGFBP3, GBP1, CTSC, TICRR, SYNGR2, UST, CLVS1, MCM4, MAT2B, MEST, MERTK, KCNK6, PMP2, FANCI,
SESN2, BLCAP, AKAP7, MATN2, PLAT, ATP1B1, SPATA6, HRH1, IGSF5, FIGNL1, CHRNA9, LPL, FEN1, NSG1, AXL, MSS51, PLXNA2, SPC25, FCGR2A, WTAP, RAB31, TTC7B, ZNF540, MTURN, ENOPH1,
KNTC1, SUSD6, FNIP2, CEP15, TRPM8, CDK1, PSTPIP2, PRKAB2, HJURP, MGST2, TK1, NCAPG, JAKMIP2, MIR21, PIP5K1B, NMNAT2, TPRG1L, MLEC, GPM6B, PSRC1, NR2E1, CCDC160, EPPK1, MCM6, HSPA5,
RBM38, ADORA2B, KLHDC7A, ARL2BP, PRKD1, INSIG1, ATAD2, SMIM20, RSRC1, BTG2, CASP6, SDHD, NIM1K, FAM13C, PKIB, GINS3, ACER2, LMAN2, GINS4, NUS1, AURKA, HEY2, ASPM, SLC52A1, ABCA1,
CEP152, ZNF750, ECT2, MCM2, POGLUT3, SH3D19, APLP1, IGFBP3, NFIL3, SAMD9, HMMR, E2F8, GTSE1, PRDX1, UBE2T, PLA2G3, ASAP2, RAB3C, CENPN, DUT, CCNA2, LSM12, CEP112, ONECUT2, PPP1R1B,
LTBP1, HYCC2, RAD51, C12orf76, SLC26A4, ERI1, PLTP, PMEPA1, TNFAIP6, SNHG8, RNASEH2A, SMARCD2, KIF5C, CDT1, IFT80, TMEM9B, SNORA12, LRRN1, MANF, SAMHD1, REC8, MYLIP, FAS, HRAS, ENKUR,
SNX7, DPYSL3, DNAL1, DICER1, AMIGO2, MZT1, CES2, SNRPN, UHRF1, VAMP3, FBXO27, COX20, SKA1, TIMM10B, MCM8, BRCA1, CENPS, MOCOS, CTSO, CCNE2, OPN3, MAN2B1, PIP4P2, CREM, ID4,
PALS1, ZSWIM5, PLP1, CHGA, SPCS3, SEL1L3, GCH1, HDDC2, KIAA1191, NT5E, KIFC1, CATSPERD, SULF2, CDKN3, CDC25C, MT1M, SERP1, DEK, FBLN5, BCHE, HMGB3, DDIAS, UBN2, NLGN3, VXN,
LDLR, SESN1, MAMDC2, SNTB1, SRRM3, FBXW7, LRRN3, KNL1, C1GALT1, STRBP, ASF1A, GANAB, ZNF423, SDHAF3, FDXR, PARD6A, OSR1, PPIL1, C1QBP, ITPKC, RFC2, SMYD2, RTTN, MACROD2, NEFL,
YAP1, BBOX1, FANCD2, CRYBG1, NIF3L1, RAB40B, KHDRBS3, PNMA2, DDX60L, BIRC5, MFSD6, SACK1H, AMMECR1, TUSC1, NES, NLGN4X, CCN3, RNF182, CDK2, IL1RAP, TMEM101, CEP135, THAP10, POLQ, ICAM4,
FABP3, TNFSF4, B4GALT5, KLF10, ELAVL2, SPACA6, CKS1B, TMEM198, BCAT2, DNMT1, MND1, GINS1, TNFRSF21, CLDN15, CISD2, CA14, PIDD1, LTB4R, KCNK3, USP1, PIM2, RMI1, RFC5, PSMC3, TYMS,
DYNLT3, MAP6D1, ZNF273, DHCR7, CHSY1, EN1, RSU1, ITGA2, PDLIM3, SYN1, CSRNP3, YPEL3, TIMELESS, CCNG1, GPNMB, LRP10, AVIL, CALR, SMPD3, ARID3A, FREM2, GCSH, MOB1A, CYB5D2, WLS,
CORO1C, C5orf34, SGK1, KDM7A, A2M, KANK3, LMAN1, RNASE4, SYNC, GBE1, AEBP1, EIF2S1, PDLIM1, CA2, PLPP1, AQP11, NTRK3, MINDY2, NRGN, NRP2, PEG10, TMEM151B, GPR19, PTPMT1, UGDH,
MTDH, ADSS2, BCAT1, SLC22A4, LAMB2, DNAH11, CHEK1, GBP3, FBXO43, EPB41L2, TAFA2, WDHD1, ISM1, TIMP3, SLC35B4, PIR, SET, RBPJ, GKAP1, CDKN1A, MAD2L1, MYBL2, TNIK, IL33
